# BRD-A25687296_EMETINE_HT29_6.0_h_10.0_um

Organism: Homo sapiens
Source: Harmonizome dataset LINCS L1000 CMAP Signatures of Differentially Expressed Genes for Small Molecules
Set type: small molecule perturbation
Association: gene-small molecule associations by differential expression of gene following small molecule perturbation
Measurement: gene expression by L1000 assay

Increased expression (166):
1060P11.3, ABCC3, AKAP8L, AKR1B10, ALKBH1, ANXA3, ARID4A, ARID4B, ATF3, BANK1, BCAS2, BCL3, BCL7B, BEX1, BIRC3, BRD2, BTG3, C7, CCN1, CCNL1, CDKN2AIP, CEACAM6, CGRRF1, CHIC2, CLK4,
CNOT4, COMP, COQ10B, CSRP2, CXCL1, CXCL3, CXCL8, CYLD, DDB2, DDIT3, DHRS2, DNMBP, DUSP1, DUSP6, ECD, EGR1, ELF1, F2RL1, FAM13A, FHL2, FKBP14, FLRT3, FNBP4, FOS, FOSB,
GADD45A, GADD45B, GATA6, GEM, GPRC5A, GSTM3, GTF2B, GTPBP8, H1-2, H2AC6, H2BC12, H2BC12L, H2BC4, H2BC5, H2BC6, H2BC7, H2BC8, H3-3B, H4C8, HNRNPDL, HNRNPL, HOXA5, HOXC6, HSPA14, ICA1,
IER2, IMPA1, ING3, JMJD1C, JMJD6, JUN, JUNB, KDM5A, KHDRBS1, KIN, KLF5, KYNU, LIMA1, MCL1, MINDY1, MKLN1, MOK, NAA16, NET1, NFKBIA, NFYC, NMB, NRIP1, ODC1, PARP2,
PDLIM5, PER1, PHF21A, PHLDA1, PIK3IP1, PKN2, PPFIBP2, PPM1D, PPP1R15A, PRSS2, PSPC1, PTBP2, PTGS2, RAE1, RASSF1, RBM39, RELB, RGS2, RIOK3, RLF, RNMT, RPP38, RRP8, RSRC2, SKAP2,
SLC25A36, SMAD3, SNAPC1, SNX11, SRRM2, SRSF11, SRSF7, STX1A, TAF1D, TCN1, TERF2IP, TESC, TEX10, TFAP2B, TFPI, THUMPD2, TKTL1, TNFAIP3, TNFRSF10B, TNIK, TRA2B, TRH, TRIT1, TRMT13, TSC22D3,
TUFT1, TXNIP, TXNL4B, U2SURP, UBAP1, UBAP2, UIMC1, UPF2, USP3, VCAM1, YTHDC1, ZNF211, ZNF222, ZNF226, ZNF451, ZNF586

Decreased expression (106):
- TPST2 (tyrosylprotein sulfotransferase 2)
- TPBG (trophoblast glycoprotein)
- SLC29A1 (solute carrier family 29 member 1 (Augustine blood group))
- A2M (alpha-2-macroglobulin)
- FSTL1 (follistatin like 1)
- MLEC (malectin)
- PCK1 (phosphoenolpyruvate carboxykinase 1)
- RNASE1 (ribonuclease A family member 1, pancreatic)
- TMEM97 (transmembrane protein 97)
- HLA-F (major histocompatibility complex, class I, F)
- SLC39A8 (solute carrier family 39 member 8)
- TUBA1A (tubulin alpha 1a)
- B4GALT5 (beta-1,4-galactosyltransferase 5)
- P4HB (prolyl 4-hydroxylase subunit beta)
- FHOD3 (formin homology 2 domain containing 3)
- SLC7A1 (solute carrier family 7 member 1)
- NMU (neuromedin U)
- IGL (immunoglobulin lambda locus)
- HSPA8 (heat shock protein family A (Hsp70) member 8)
- LAMP1 (lysosome associated membrane protein 1)
- EPB41L3 (erythrocyte membrane protein band 4.1 like 3)
- IDH1 (isocitrate dehydrogenase (NADP(+)) 1)
- NEFH (neurofilament heavy chain)
- CEBPA (CCAAT enhancer binding protein alpha)
- CLCA4 (chloride channel accessory 4)
- IRAK1 (interleukin 1 receptor associated kinase 1)
- ENO1 (enolase 1)
- PPP1R16B (protein phosphatase 1 regulatory subunit 16B)
- HSPD1 (heat shock protein family D (Hsp60) member 1)
- JCHAIN (joining chain of multimeric IgA and IgM)
- TMSB15A (thymosin beta 15A)
- CRYBG1 (crystallin beta-gamma domain containing 1)
- SEMA5A (semaphorin 5A)
- SLC25A5 (solute carrier family 25 member 5)
- ATP2B4 (ATPase plasma membrane Ca2+ transporting 4)
- ICMT (isoprenylcysteine carboxyl methyltransferase)
- MYC (MYC proto-oncogene, bHLH transcription factor)
- GLUL (glutamate-ammonia ligase)
- CXCL11 (C-X-C motif chemokine ligand 11)
- LBR (lamin B receptor)
- MME (membrane metalloendopeptidase)
- IDO1 (indoleamine 2,3-dioxygenase 1)
- ADAM9 (ADAM metallopeptidase domain 9)
- PDE4A (phosphodiesterase 4A)
- GNPTAB (N-acetylglucosamine-1-phosphate transferase subunits alpha and beta)
- FABP1 (fatty acid binding protein 1)
- EFCAB14 (EF-hand calcium binding domain 14)
- SPON2 (spondin 2)
- DPYSL2 (dihydropyrimidinase like 2)
- TSKU (tsukushi, small leucine rich proteoglycan)
- TUBB4B (tubulin beta 4B class IVb)
- IL32 (interleukin 32)
- GPNMB (glycoprotein nmb)
- IFITM1 (interferon induced transmembrane protein 1)
- METTL9 (methyltransferase 9, His-X-His N1(pi)-histidine)
- KCNJ2 (potassium inwardly rectifying channel subfamily J member 2)
- UGP2 (UDP-glucose pyrophosphorylase 2)
- HLA-G (major histocompatibility complex, class I, G)
- HMGB3 (high mobility group box 3)
- HSP90AB1 (heat shock protein 90 alpha family class B member 1)
- CALU (calumenin)
- SCD (stearoyl-CoA desaturase)
- QARS
- MAN2A1 (mannosidase alpha class 2A member 1)
- TUBB (tubulin beta class I)
- NTAN1 (N-terminal asparagine amidase)
- UGT2B17 (UDP glucuronosyltransferase family 2 member B17)
- LUM (lumican)
- DNAJB1 (DnaJ heat shock protein family (Hsp40) member B1)
- CLIC4 (CLIC family member 4)
- SPCS3 (signal peptidase complex subunit 3)
- MYO1D (myosin ID)
- FKBP11 (FKBP prolyl isomerase 11)
- BCL11A (BCL11 transcription factor A)
- PSAT1 (phosphoserine aminotransferase 1)
- CD9 (CD9 molecule)
- CCNA2 (cyclin A2)
- GRN (granulin precursor)
- SNN (stannin)
- TFDP1 (transcription factor Dp-1)
- FAM3C (FAM3 metabolism regulating signaling molecule C)
- SDC2 (syndecan 2)
- INSIG1 (insulin induced gene 1)
- MEX3D (mex-3 RNA binding family member D)
- SCGB2A1 (secretoglobin family 2A member 1)
- FHL1 (four and a half LIM domains 1)
- CANT1 (calcium activated nucleotidase 1)
- MAT2A (methionine adenosyltransferase 2A)
- TXN (thioredoxin)
- NID1 (nidogen 1)
- PGK1 (phosphoglycerate kinase 1)
- ALB (albumin)
- AIDA (axin interactor, dorsalization associated)
- TCF4 (transcription factor 4)
- FBXL7 (F-box and leucine rich repeat protein 7)
- FGFR3 (fibroblast growth factor receptor 3)
- ZIC1 (Zic family zinc finger 1)
- POSTN (periostin)
- CCNE2 (cyclin E2)
- PODXL (podocalyxin like)
- HSP90B1 (heat shock protein 90 beta family member 1)
- TMX1 (thioredoxin related transmembrane protein 1)
- TMEM109 (transmembrane protein 109)
- C6orf62 (chromosome 6 open reading frame 62)
- CXCL14 (C-X-C motif chemokine ligand 14)
- HMGN4 (high mobility group nucleosomal binding domain 4)
